Increased sensitivity to drug in DU145, Olaparib 10.0 µM
Homo sapiens, BioGRID ORCS

KO of the hit genes results in increased sensitivity to Olaparib

Cells: DU145 (Prostate Cancer Cell Line)
Setup: Drug Exposure, 28 Days, Olaparib 10.0 µM
Phenotype: response to chemicals
Library: Liu Human CRISPR Knockout Library (CRISPRn H1 H2, H1/H2) (CRISPRn, knockout, Cas9)
Format: Pool, negative selection
Genes scored: 211
Analysis: MaGeckFlute
Study: Tsujino T (2023), PMID 36650183

Hits (211):
XPO1 GMPPB RNGTT WDR3 PSMB3 TRAIP CYC1 RPA1 DYNC1H1 CSNK2B TOPBP1 UPF1 UFD1 HECTD1 MCM4 EIF2B1 TANGO6 SMNDC1 WARS1 RNPC3 PAM16 MRPL44 GTF2E2 DDX11 NUDT21
TRAPPC11 NPEPPS PAK1IP1 ECT2 PSMA2 XRCC1 AHCTF1 RAD21 MAP2K7 CIP2A SBNO1 BRCA2 YPEL5 INTS2 NDUFB10 RNF8 ATP5F1B SGF29 TMEM165 NRF1 PSENEN FZR1 PHF12 TAF6L UBE2H
DNAJC17 ITGA3 MBNL1 NFE2L2 FAM120A TAX1BP1 WDR76 WASHC5 MAFK MAD2L1 EHMT1 SCFD1 MUS81 SNX6 RFC1 VPS54 OTUB1 OAS2 SPINT1 SLC20A1 ABHD11 VPS4B SUCLG1 RAD54L GOLGA6D
NDUFA10 MED31 DTX2 NDUFAF1 UNC119 NDUFV1 NDUFA1 NDUFC2 PROCA1 PSMC3IP CFAP45 PARD6A NCKAP1 RAD51AP1 DET1 SLF1 TAF5L NDUFB11 POLDIP2 TMX1 SETD5 ATG9A TIMMDC1 EGLN3 ASGR1
STYX LIG1 TDRD10 SWSAP1 HELLS UBN2 ZNF333 MND1 TMEM95 COP1 PRRC2C FBXO22 NADSYN1 ZNF561 NAMPT SLC22A25 SLC22A24 SUPT20H AP4S1 CCN1 EMC3 CS ESCO2 ELMO3 SUCLG2
UBE2Q1 TMA16 ZNF593 EME1 BSCL2 SRSF10 SFR1 METTL6 SYCP1 ERBIN ZBTB41 PCYT2 CBLL1 SLC7A11 MEMO1 LEO1 GTF2I PDCL2 RBM43 SBF2 TMCC1 SLC25A21 ZNF639 ZNF385D FOXE1
ZSWIM7 SLC35F4 CES1 MACF1 ADGRL2 OR51S1 NPRL2 MCOLN2 ATF2 CTNNB1 BRWD3 LDHAL6B TCEAL4 CFAP44 TMEM126B PATJ HEMGN NLRP12 GOLGA8O LILRA4 ZNF462 SPAG17 CFAP184 OR2A2 GCHFR
TTN LEMD3 ZNF879 SPIN3 PLK2 SERPINI2 TRIP4 RCCD1 FKBP15 ZNF490 MOBP CLOCK AHR LMBRD2 CD69 RETREG3 TADA2B RBM45 EIF5A2 IWS1 NDUFB4 CLDN1 CFHR1 FBXL3 AGA
FAM111A BLTP1 CFH PSIP1 TMPRSS15 PLPP1 GPR18 FGD6 CCDC112 CTNNA1 ROCK1
